Silenced gene: SOHLH2
Species: Homo sapiens
Database: CM4AI KOLF21J CRISPRi Gene Perturbation Atlas, Harmonizome

Up-regulated genes (234):
MRAP, MS4A4A, TMEM89, PSMA8, AOPEP, DNAI7, ABCB1, LRRC36, OR2AG1, NRGN, CATSPERZ, PKP1, MYF6, IFITM10, FAM107A, ANXA7, AVPR1B, MAP4K2, FBXL17, CEACAM20, STYXL2, KDM1A, TUBB8, VNN1, ALDOB,
LYL1, TNFSF9, GFY, CALML6, SEBOX, IL10RA, HORMAD1, LY6H, ZNF664, FABP12, SYT15, SHBG, TMEM255A, WNT16, MST1, PTPN22, CFAP184, RGCC, PRM1, SYNJ2, LSM5, DCAF4L1, HERC3, PLPP4, ASIC3,
OOSP3, FCRL5, CACNG1, APOBEC4, BMP3, GH1, TANC1, PIK3C2G, SOX14, GOLGA8N, PHOSPHO1, UCN, BTNL2, TSGA13, CDHR5, FGF23, TMEM14A, GPR85, TAS2R5, ZFAND1, MAGEA12, KLHL35, OR52N2, PCDHA3, HBZ,
ROBO4, MANEA, PLIN1, CLDN16, AGO1, ASPDH, MUCL3, HUWE1, C3orf22, SDSL, IER3, MYOC, SLC4A1AP, TERB1, TMPRSS13, MUC20, THEMIS, NMNAT2, PNLIPRP1, TMEM120A, GCNT3, CAMKV, LTB4R2, NFE2, TAS2R10,
XCL1, FAM187B, IL37, GOLGA6L7, FAM220A, SLC2A2, RIPPLY2, ITGB2, CACNA2D4, C22orf31, SSMEM1, PTPRQ, TNFRSF9, BAHCC1, ASB9, RPRD2, GALNT5, PDE11A, TMCO2, MS4A13, UQCC2, CAPN10, NIPSNAP3B, LST1, CRYBB3,
SPATA22, IDI2, PCYT2, MPV17L2, ASNS, PTPRC, OXGR1, TAS2R41, IL16, PECAM1, PBOV1, OR2A1, ERLIN2, UNC93A, CLEC18B, PTH1R, NCBP2, RPL3L, CLEC14A, CTXND1, LCT, FRMPD4, VAMP4, CIMAP1D, GPR50,
CCDC87, RPEL1, GUCY1A1, SLC22A8, THBD, GYS2, C16orf78, GPR83, DAPP1, PGC, ZMYM3, SRD5A2, NT5C1B, SLC28A3, TREML2, CIMAP2, CAPN9, CX3CL1, NOMO3, MS4A10, GPR150, OSGIN1, ITGB7, DCK, PIGZ,
RGS21, INPP5E, CHRNA1, KLHL41, NDP, COL20A1, ADAD2, TTLL13, FAM43B, C1QTNF1, IL12B, LRRC24, MRGPRF, PRL, PTK6, SLC25A41, ZC2HC1B, RNF123, TRPC7, TNNI1, DEFB131B, LBHD2, ST6GALNAC1, ZSCAN5B, GREP1,
ZNF444, F7, IFIT1B, PRSS54, C5AR2, DRC5, RNASE11, CD5, ATP13A4, ZNF541, TIMM50, FBXL8, C20orf144, FAM177B, AKNAD1, PTPN20, MC5R, CPSF6, PCDHGB2, KCNE2, PSORS1C1, FCN3, GLYATL3, SIX2, ROPN1B,
GREM2, SNCB, ARHGAP40, MISP, HCRTR1, RCBTB2, SMC4, LGALS12, KLK15
